# CPC006 HEPG2 6H-curcubitacin i-10.0

Organism: Homo sapiens
Source: Enrichr library LINCS L1000 Chem Pert
Set type: genes differentially expressed after treatment with a drug or compound
Resource: https://clue.io/

Up-regulated or higher (82):
- HLF (HLF transcription factor, PAR bZIP family member)
- TLCD3A (TLC domain containing 3A)
- CDHR1 (cadherin related family member 1)
- CCHCR1 (coiled-coil alpha-helical rod protein 1)
- JPT2 (Jupiter microtubule associated homolog 2)
- CAPN10 (calpain 10)
- MELK (maternal embryonic leucine zipper kinase)
- ANXA4 (annexin A4)
- ARIH1 (ariadne RBR E3 ubiquitin protein ligase 1)
- MVB12B (multivesicular body subunit 12B)
- COL8A2 (collagen type VIII alpha 2 chain)
- ARHGAP25 (Rho GTPase activating protein 25)
- CTBP1 (C-terminal binding protein 1)
- PTPN21 (protein tyrosine phosphatase non-receptor type 21)
- HSPH1 (heat shock protein family H (Hsp110) member 1)
- ZNF862 (zinc finger protein 862)
- CDH3 (cadherin 3)
- APOE (apolipoprotein E)
- AASS (aminoadipate-semialdehyde synthase)
- GNPDA1 (glucosamine-6-phosphate deaminase 1)
- ASPN (asporin)
- NTRK2 (neurotrophic receptor tyrosine kinase 2)
- PTK2B (protein tyrosine kinase 2 beta)
- LAP3 (leucine aminopeptidase 3)
- ANP32A (acidic nuclear phosphoprotein 32 family member A)
- ANKRA2 (ankyrin repeat family A member 2)
- CREB1 (cAMP responsive element binding protein 1)
- CCDC59 (coiled-coil domain containing 59)
- DNAI2 (dynein axonemal intermediate chain 2)
- KLHL26 (kelch like family member 26)
- SDHD (succinate dehydrogenase complex subunit D)
- CEP76 (centrosomal protein 76)
- HEBP1 (heme binding protein 1)
- KXD1 (KxDL motif containing 1)
- CCR3 (C-C motif chemokine receptor 3)
- CHD8 (chromodomain helicase DNA binding protein 8)
- HLTF (helicase like transcription factor)
- CCR9 (C-C motif chemokine receptor 9)
- BAZ2A (bromodomain adjacent to zinc finger domain 2A)
- ALDOB (aldolase, fructose-bisphosphate B)
- HOMER2 (homer scaffold protein 2)
- GJB3 (gap junction protein beta 3)
- PHGDH (phosphoglycerate dehydrogenase)
- ARHGEF3 (Rho guanine nucleotide exchange factor 3)
- SLC5A6 (solute carrier family 5 member 6)
- CAP1 (cyclase associated actin cytoskeleton regulatory protein 1)
- SQOR (sulfide quinone oxidoreductase)
- CITED2 (Cbp/p300 interacting transactivator with ED-rich tail 2)
- RNMT (RNA guanine-7 methyltransferase)
- DERA (deoxyribose-phosphate aldolase)
- OTULINL (OTU deubiquitinase with linear linkage specificity like)
- ERLIN1 (ER lipid raft associated 1)
- GAPDH (glyceraldehyde-3-phosphate dehydrogenase)
- LAMP5 (lysosome associated membrane protein 5)
- ANXA2P2 (annexin A2 pseudogene 2)
- BCR (BCR activator of RhoGEF and GTPase)
- NOX4 (NADPH oxidase 4)
- C11orf71 (chromosome 11 open reading frame 71)
- SH3BP5 (SH3 domain binding protein 5)
- ACTG1 (actin gamma 1)
- ARMC9 (armadillo repeat containing 9)
- ASRGL1 (asparaginase and isoaspartyl peptidase 1)
- DHRS12 (dehydrogenase/reductase 12)
- HAS1 (hyaluronan synthase 1)
- AP3D1 (adaptor related protein complex 3 subunit delta 1)
- TCERG1 (transcription elongation regulator 1)
- ADH5 (alcohol dehydrogenase 5 (class III), chi polypeptide)
- CDKN3 (cyclin dependent kinase inhibitor 3)
- CACNG5 (calcium voltage-gated channel auxiliary subunit gamma 5)
- CACNG4 (calcium voltage-gated channel auxiliary subunit gamma 4)
- DNTTIP2 (deoxynucleotidyltransferase terminal interacting protein 2)
- CCL25 (C-C motif chemokine ligand 25)
- TAF4 (TATA-box binding protein associated factor 4)
- ATP11A (ATPase phospholipid transporting 11A)
- PRAF2 (PRA1 domain family member 2)
- KIF5C (kinesin family member 5C)
- NFATC4 (nuclear factor of activated T cells 4)
- SYNGR3 (synaptogyrin 3)
- CYLD (CYLD lysine 63 deubiquitinase)
- ARHGEF6 (Rac/Cdc42 guanine nucleotide exchange factor 6)
- DDX28 (DEAD-box helicase 28)
- RFC2 (replication factor C subunit 2)

Down-regulated or lower (62):
- AGGF1 (angiogenic factor with G-patch and FHA domains 1)
- AKTIP (AKT interacting protein)
- ATOSB (atos homolog B)
- BBLN (bublin coiled coil protein)
- BCL2A1 (BCL2 related protein A1)
- CEND1 (cell cycle exit and neuronal differentiation 1)
- CHRNE (cholinergic receptor nicotinic epsilon subunit)
- CHST3 (carbohydrate sulfotransferase 3)
- CLCNKB (chloride voltage-gated channel Kb)
- CLTA (clathrin light chain A)
- CNOT4 (CCR4-NOT transcription complex subunit 4)
- COPB2 (coat protein complex I subunit beta 2)
- CPNE6 (copine 6)
- CPOX (coproporphyrinogen oxidase)
- CTSD (cathepsin D)
- CTSE (cathepsin E)
- DHRS2 (dehydrogenase/reductase 2)
- DNASE2 (deoxyribonuclease 2, lysosomal)
- DNMT1 (DNA methyltransferase 1)
- DSCR4 (Down syndrome critical region 4)
- EDA2R (ectodysplasin A2 receptor)
- EHD2 (EH domain containing 2)
- EPS15 (epidermal growth factor receptor pathway substrate 15)
- ERC2 (ELKS/RAB6-interacting/CAST family member 2)
- ERN1 (endoplasmic reticulum to nucleus signaling 1)
- GFAP (glial fibrillary acidic protein)
- GINS3 (GINS complex subunit 3)
- GUSBP11 (GUSB pseudogene 11)
- HOXD10 (homeobox D10)
- ICAM3 (intercellular adhesion molecule 3)
- IGFALS (insulin like growth factor binding protein acid labile subunit)
- IGFBP1 (insulin like growth factor binding protein 1)
- IGFBP2 (insulin like growth factor binding protein 2)
- ILK (integrin linked kinase)
- LHCGR (luteinizing hormone/choriogonadotropin receptor)
- LHFPL6 (LHFPL tetraspan subfamily member 6)
- MSX1 (msh homeobox 1)
- MTCL1 (microtubule crosslinking factor 1)
- NQO2 (N-ribosyldihydronicotinamide:quinone dehydrogenase 2)
- NRP1 (neuropilin 1)
- NRSN2 (neurensin 2)
- PATJ (PATJ crumbs cell polarity complex component)
- PDPK1 (3-phosphoinositide dependent protein kinase 1)
- PKLR (pyruvate kinase L/R)
- PLSCR1 (phospholipid scramblase 1)
- PLXDC1 (plexin domain containing 1)
- PLXNA1 (plexin A1)
- PPP1R12B (protein phosphatase 1 regulatory subunit 12B)
- RGS5 (regulator of G protein signaling 5)
- RPL18 (ribosomal protein L18)
- SERPINB13 (serpin family B member 13)
- SHTN1 (shootin 1)
- SIKE1 (suppressor of IKBKE 1)
- SLC22A1 (solute carrier family 22 member 1)
- SLC29A1 (solute carrier family 29 member 1 (Augustine blood group))
- SLC3A2 (solute carrier family 3 member 2)
- SPINK2 (serine peptidase inhibitor Kazal type 2)
- SQLE (squalene epoxidase)
- SRC (SRC proto-oncogene, non-receptor tyrosine kinase)
- SSTR3 (somatostatin receptor 3)
- TOP2A (DNA topoisomerase II alpha)
- TUBB6 (tubulin beta 6 class V)
